Organism: Homo sapiens
Source: Harmonizome dataset Tahoe Therapeutics Tahoe 100M Perturbation Atlas
Set type: drug perturbation
Association: gene-drug perturbation associations by differential expression of gene following drug perturbation
Measurement: gene expression by RNA-seq

Increased expression (100):
MT2A, CD44, ACTG1, TBC1D8, SMAD3, ZFP36, ITGB5, WWTR1, RPLP2, ITGA2, RPL37A, ACTN4, TPT1, RTN4, RPS6, RPS21, RPL37, RPS2, DGKD, SLC4A7, JMJD1C, RPL11, RPS16, RPS3, RPS12,
RPL23, SEMA4B, RPS19, AKT2, RPL26, TMEM41B, RPS8, DDAH1, RPL35A, PTPN12, PLEKHG2, RPS14, SLC38A2, THOC2, CARD18, ATP1B3, ITGA3, PHF14, ATP13A3, PITPNC1, RPL12, RPL28, RPL21, UACA, PPP3CA,
CD59, SMURF1, KLF6, SQSTM1, EFNA5, RAP1B, RPL27, PFN1, TM4SF1, RPL36A, PDE10A, RUNX1, HLA-B, TFPI, HMGA1, RBM25, SNX9, DNMBP, RPL30, BMAL2, FNDC3B, ZFAND6, SMURF2, ARHGAP29, SATB2,
SREK1, LUC7L3, KNOP1, UBE2E1, RNF145, FOSL1, MOSMO, RPS10, FHL2, GCNT2, ERGIC1, ANGPTL4, RASAL2, B2M, EIF5B, RPL36, BAIAP2L1, PNISR, UQCRB, CMSS1, MYL12B, ID1, DSTN, NCEH1, NUCKS1

Decreased expression (100):
VIM, AHNAK, HSP90B1, UBC, AKAP12, HSPA5, HSP90AB1, PTMA, FBL, VCL, CANX, NPM1, ENO1, SUPT5H, KCNMA1, ERRFI1, LDHA, PKM, TMSB10, PLOD2, PDIA3, ARL6IP1, MACF1, HSPA9, P4HA1,
RPS27A, HNRNPU, RPL4, ZCCHC7, CALR, PAF1, PSMC4, EEF1A1, CTNNA1, PDIA6, MYH9, SPDYA, IQGAP1, ASNS, RNF220, MCL1, ANLN, PDIA4, INTS6, SMG1, TAF15, MKI67, PCBP2, SRRM2, JUN,
HUWE1, TAOK1, CTBP2, RPS5, COPB1, APP, BIRC3, HDLBP, ZNF207, PPP1CC, EEF2, TANC2, CALU, CA8, P4HB, TOP2A, DNAJC5, HSPG2, HNRNPA2B1, TPM3, TNS3, PTGES3, APLP2, NUP98, COL11A1,
GFPT1, MED29, MTHFD1L, OGA, EHBP1, EPRS1, PTTG1IP, DIAPH2, SPTBN1, LARS1, HYOU1, ZMYND8, ATM, HNRNPC, ACTR2, VCP, USP34, DST, HSPD1, KDM3A, PGK1, SPAG9, IPO7, ASH1L, HNRNPUL2

Set: Cysteamine (hydrochloride)_PANC-1
Cysteamine (hydrochloride) perturbation in PANC-1 cell line (Tahoe Therapeutics)
